Set: CPC010 A375 6H-hy-10161-10.0
Species: Homo sapiens
Database: Enrichr library LINCS L1000 Chem Pert
Set type: genes differentially expressed after treatment with a drug or compound
Resource: https://clue.io/

Up-regulated or higher (37):
ADAM20, ADCY9, AFF1, AKAP13, ART3, ASGR2, ATP6V0E1, B9D2, BRCA2, C6orf62, CALCRL, CDKL3, CEMP1, CENPN, CRB1, CYP2W1, EPS15, ERG28, GFAP, H2AC11, HBS1L, HLF, HLTF, IL17RC, IL6ST,
KAZN, KLF6, MAP2K2, MEIS3P1, MTMR7, NPRL3, NTRK2, PPP1R17, RPN1, TMEM258, TNFRSF25, ZNF821

Down-regulated or lower (47):
- AASS (aminoadipate-semialdehyde synthase)
- ABCA6 (ATP binding cassette subfamily A member 6)
- ALX3 (ALX homeobox 3)
- ANKRA2 (ankyrin repeat family A member 2)
- BEX4 (brain expressed X-linked 4)
- BMP7 (bone morphogenetic protein 7)
- CA4 (carbonic anhydrase 4)
- CD4 (CD4 molecule)
- CENPC (centromere protein C)
- CEP131 (centrosomal protein 131)
- CEP68 (centrosomal protein 68)
- CLU (clusterin)
- COLGALT2 (collagen beta(1-O)galactosyltransferase 2)
- CRAT (carnitine O-acetyltransferase)
- CUL4B (cullin 4B)
- CYLD (CYLD lysine 63 deubiquitinase)
- DDR1 (discoidin domain receptor tyrosine kinase 1)
- DNAI2 (dynein axonemal intermediate chain 2)
- EGFR (epidermal growth factor receptor)
- EML3 (EMAP like 3)
- ENSA (endosulfine alpha)
- EXOC6B (exocyst complex component 6B)
- FKBP4 (FKBP prolyl isomerase 4)
- FSD1 (fibronectin type III and SPRY domain containing 1)
- GDPD5 (glycerophosphodiester phosphodiesterase domain containing 5)
- GNAQ (G protein subunit alpha q)
- HAVCR1 (hepatitis A virus cellular receptor 1)
- HDAC6 (histone deacetylase 6)
- IKBKB (inhibitor of nuclear factor kappa B kinase subunit beta)
- IKBKE (inhibitor of nuclear factor kappa B kinase subunit epsilon)
- JPT2 (Jupiter microtubule associated homolog 2)
- LCOR (ligand dependent nuclear receptor corepressor)
- LIMCH1 (LIM and calponin homology domains 1)
- MIA2 (MIA SH3 domain ER export factor 2)
- PIK3C2B (phosphatidylinositol-4-phosphate 3-kinase catalytic subunit type 2 beta)
- PRCP (prolylcarboxypeptidase)
- PSORS1C2 (psoriasis susceptibility 1 candidate 2)
- RAI14 (retinoic acid induced 14)
- RFX5 (regulatory factor X5)
- SCP2 (sterol carrier protein 2)
- SPEN (spen family transcriptional repressor)
- SYT11 (synaptotagmin 11)
- TDRD3 (tudor domain containing 3)
- TSPAN6 (tetraspanin 6)
- WASHC3 (WASH complex subunit 3)
- XPNPEP1 (X-prolyl aminopeptidase 1)
- ZNF10 (zinc finger protein 10)
